Set: LJP005 HCC515 24H-linsitinib-3.33
Species: Homo sapiens
Database: Enrichr library LINCS L1000 Chem Pert
Set type: genes differentially expressed after treatment with a drug or compound
Resource: https://clue.io/

Up-regulated or higher (39):
- ABCG1 (ATP binding cassette subfamily G member 1)
- ADIRF (adipogenesis regulatory factor)
- ALDH5A1 (aldehyde dehydrogenase 5 family member A1)
- C6orf62 (chromosome 6 open reading frame 62)
- CRABP2 (cellular retinoic acid binding protein 2)
- CYP4B1 (cytochrome P450 family 4 subfamily B member 1)
- ERBIN (erbb2 interacting protein)
- FCGBP (Fc gamma binding protein)
- FGFR1 (fibroblast growth factor receptor 1)
- FN1 (fibronectin 1)
- GLUL (glutamate-ammonia ligase)
- IFI27 (interferon alpha inducible protein 27)
- ISG15 (ISG15 ubiquitin like modifier)
- KAT6B (lysine acetyltransferase 6B)
- KDM3A (lysine demethylase 3A)
- KLHL24 (kelch like family member 24)
- LHX2 (LIM homeobox 2)
- MUC1 (mucin 1, cell surface associated)
- MYLK (myosin light chain kinase)
- NEBL (nebulette)
- NQO1 (NAD(P)H quinone dehydrogenase 1)
- PI3 (peptidase inhibitor 3)
- PIK3IP1 (phosphoinositide-3-kinase interacting protein 1)
- PXMP2 (peroxisomal membrane protein 2)
- RAB11FIP1 (RAB11 family interacting protein 1)
- RBM47 (RNA binding motif protein 47)
- RGCC (regulator of cell cycle)
- RHCG (Rh family C glycoprotein)
- SDCBP (syndecan binding protein)
- SH3BP4 (SH3 domain binding protein 4)
- SLC1A1 (solute carrier family 1 member 1)
- SLC25A46 (solute carrier family 25 member 46)
- SPRR1A (small proline rich protein 1A)
- SPRR2B (small proline rich protein 2B)
- STAB1 (stabilin 1)
- TCTA (T cell leukemia translocation altered)
- TIPARP (TCDD inducible poly(ADP-ribose) polymerase)
- TMT1A (thiol methyltransferase 1A)
- UBR7 (ubiquitin protein ligase E3 component n-recognin 7)

Down-regulated or lower (31):
IGHM, CXCL1, RBP4, AK4, IGFBP3, SERPINE2, SFRP4, KRT19, HLA-DQB1, MFHAS1, RAD51C, G0S2, SPOCK1, IDO1, ANP32E, ODC1, TNC, GAL, RGS2, VCAM1, BASP1, GZMA, TCL1A, TMEM158, PDLIM5,
NEFH, HLA-DQA1, ADAMTS1, SUV39H1, NPDC1, THBS1
